Organism: Homo sapiens
Source: Harmonizome dataset LINCS L1000 CMAP Chemical Perturbation Consensus Signatures
Set type: small molecule perturbation
Association: gene-small molecule associations by differential expression of gene following small molecule perturbation
Measurement: gene expression by L1000 assay

Increased expression (219):
MAPK9, SLC25A24, ACVR1, BTN2A1, FBXL5, PTPN12, AVL9, EZH2, HADHB, HARS2, WDR59, ZBED5, PARL, FGFR1, RPAP3, SPG7, CEP170, TBCB, PPFIA1, RAN, STX18, BUB1B, MBTPS1, SCAF8, PAFAH1B1,
MCM2, SLFN12, ANKS1A, FADD, TRIM44, SLC35A1, JUN, NXF2, PSMC6, IGF2R, EIF4A2, KIF2A, TNC, PDS5A, STX6, MAGEF1, ECI2, LIMA1, REV1, TRPS1, MFN1, NABP1, MED1, NUP205, ARFIP1,
NLRP1, POLR2H, GPR171, ETV1, ECT2, PPP1R8, MPZL1, NEMF, DUSP14, BLTP1, IL21, PRAME, MBD4, PIAS3, AHCYL1, CCL21, PUM1, DUSP6, PCDHA2, ACKR4, NAE1, MMP16, PLAGL1, USP10, ANO1,
HIBCH, PAK2, ZNF274, APPBP2, PSMA2, SSX1, TCEA2, SRPK1, TFPI, FNBP4, NDUFB5, SMARCA1, RND3, CHERP, LRP5L, ATP13A3, HMGN4, AZF1, ATP6V0E1, GAGE1, NEK11, BTN2A2, TTC28, OLFML3, SLC2A6,
ATP5PB, HS3ST1, KANK2, PRKY, ARSJ, ALAS1, BEND5, PSMB1, RAB28, CBX1, GNG12, NDUFB2, SOX17, GBP2, FTSJ1, KLHDC2, RCOR1, ZNF280B, DCPH1, SYNRG, ZNF217, IST1, NUP153, ACAP2, VAMP4,
ENAH, PNN, HSBP1, DDR2, ZSCAN9, LY75, PLAAT1, DNALI1, IFI16, METTL9, ZFP36, TNFRSF9, INPP1, HLTF, ST3GAL1, ZNF415, COL6A1, PRKAR1A, GSDMB, PAM, CYTIP, HCP5, PDCD10, PNISR, TCERG1,
SEC24B, CCNT2, ZNF702P, EXOC7, ASXL2, ZMYM4, HOXB6, CP, DCTN6, TNIP3, RSF1, NTRK2, CD63, IBTK, CSAD, ANXA7, MED23, IL27RA, MTREX, FNDC3B, NT5E, NME7, NAA40, ITK, MEAF6,
NCALD, NAA11, LPAR2, RO60, CFI, NF1, NAIP, DPY19L4, RFC4, CLEC4E, ASPH, BBS9, CYTL1, RRP8, NFE2L3, LRCH3, GEM, PRKD1, PHKB, FN3KRP, PCCA, MSTN, CTSK, NDUFA10, GNAT3,
CD248, NAV2, KLC1, SF3B1, TAS2R14, RAB7A, RNF4, LAPTM4B, NIPSNAP2, UTP18, MSL3, EIF2B5, PHOX2A, NUP43, STAT6, EDC4, ESYT1, IL2, COQ9

Decreased expression (291):
PYCR1, BBLN, ABHD8, DOLPP1, SSNA1, H1-0, SLC68A1, CHPF, CAPN9, PTCRA, SH3GLB2, NCAPH2, BSG, PILRA, MCAT, GTF3A, DPM2, SIGLEC5, PLA2G10, MED9, SEMA3F, IRF2BP1, SCAMP2, CASZ1, MMP17,
AVPI1, ATOH1, SLC16A3, FAM53B, PLEKHJ1, TRABD, DGCR5, SIL1, ITPKA, MYT1L, ATF4, ISG15, RFX2, FGF22, MBD3, PRDM11, SDF4, XPO4, CACTIN, SMPD2, IZUMO4, ATP1A3, SHARPIN, RNF123, AURKAIP1,
GNRH2, TXN2, PPDPF, HGH1, GNB2, TUBB4B, SLC66A2, COPE, PKMYT1, PCBP3, GMDS, MTMR12, XRCC3, PCYT2, CLPB, DDN, ALS2CL, TRMT61A, SULT4A1, TRAIP, ATP2B3, GJD2, DRG2, CCDC85C, INTS11,
ADAP1, GCAT, NPDC1, PPCDC, FKBP8, BOK, RAB3IL1, LETM1, REEP4, NCLN, SIRPB1, GREB1L, LILRB1, SGTA, RNF208, THOP1, GALR3, ST6GALNAC4, RASSF1, MAP3K10, SLC15A3, SNCA, CHST15, CDC37, MIPEP,
DBP, FZR1, CLPTM1, NECAB2, CYP46A1, TMEM59L, ATP5F1D, TEF, NDC1, GNMT, CENPO, HP1BP3, GPR32, MVK, MAZ, UROS, RXRA, KCNQ3, MST1, TBC1D22A, PRKCG, MIIP, EMC9, C3orf52, OVOL1,
TOM1L2, ASMTL, PSORS1C2, H1-10, RIGI, C2orf72, RHBDD3, NAGPA, SAP18, ANGPT4, TMED3, SMG7, HS1BP3, GPX4, MAP2K2, USP5, MAPK8IP2, RPS9, IFI6, OASL, CEBPA, JTB, EPB41, ENTPD2, ELP5,
ZFTRAF1, IDUA, NKX2-8, ARSA, MRPS11, CBX2, TMEM160, BCL2L11, GDF2, AGPAT3, POLR2J2, BRSK2, UBTD1, ENDOG, SPR, TIMM44, SLC22A14, FGF6, NSMF, FSD1, CD177, IFIT1, BEST2, ASMT, GLB1L2,
SOX21, SRM, NR1D2, POLR2E, ZFP36L1, SLC17A4, YJU2, HEYL, MAN1B1, VRK3, ADAMTS13, KDM5A, BMP8A, NPAP1, FAM174C, GRAP, LILRB3, STRN, DNAH6, PLD3, OAS1, RPS28, PIP5K1B, IFIT3, PARP6,
MZB1, KLHL18, CXXC1, AMBN, PSPC1, OAS2, CD79A, LRP3, TLE5, PRKCZ, DNAJA4, CA5BP1, LRRFIP2, JMJD4, IRF7, ACOT8, RAB11FIP3, F11R, FOXRED2, LOXL3, SLC2A8, UQCRC1, IFRD2, PKD2L1, CDCA3,
RXFP3, WNT8B, AP2S1, LMF2, BAIAP2, ALOX15B, SERF2, CALY, ZNF771, ARR3, PYY, CSDC2, AIRE, CYP27A1, ARHGEF10, PIN1P1, TRIM46, TBX10, ZNF444, CTSD, WNT10B, REXO4, MAPK4, LAS1L, SH3BP2,
MX1, LILRA2, NYX, ADGRE3, CTNNBL1, ATP13A2, ABCD1, TMEM115, VIPR1, ONECUT1, NFKBIB, HOXA3, BTBD2, TACR2, FKBP11, ADISSP, VILL, GMPPA, GRK2, THEM6, ECEL1, TSPAN4, SLC47A1, CRYBB2, CRLF1,
MOSPD3, FLAD1, SAMD4B, ADAM11, FNTB, RAB11B, ANKRD28, BLM, SLC19A1, IFIT2, BTNL8, SWAP70, SLC8B1, NEURL1, SKP2, PMS2P5

Gene list: BRD-K07025286
